CPC006 A375 6H-pi 103 hydrochloride-11.1
Homo sapiens, Enrichr library LINCS L1000 Chem Pert

Set type: genes differentially expressed after treatment with a drug or compound
Resource: https://clue.io/

Up-regulated or higher (24):
ADCY3, ADRA1D, AGK, ALDH7A1, ATP2C1, BIRC2, CAPN10, CCNF, CCNH, CHORDC1, CHRNG, FUBP1, GRIN1, HK1, HSD17B11, ITPR2, KIAA0753, NTRK2, POLR1HASP, PTGES, SHB, ZNF821, ZNF839, ZRSR2

Down-regulated or lower (33):
ZNF586 CANT1 DPYSL4 EP300 NOP14-AS1 CASKIN2 ADAMTS7 CNIH1 GAPDH EED TMEM258 ASF1A DICER1 EFNB1 PDIA6 APOE CD81 PIP4K2B CEP135 IGHM ACKR4 HSPH1 ALDOB ADRA1A CLN3
GINS3 KRT31 JMJD7 ANKRD12 MELK IGFBP1 IGFBP2 GNL3L
